# Vitamin K4_RKO

Organism: Homo sapiens
Source: Harmonizome dataset Tahoe Therapeutics Tahoe 100M Perturbation Atlas
Set type: drug perturbation
Association: gene-drug perturbation associations by differential expression of gene following drug perturbation
Measurement: gene expression by RNA-seq

Vitamin K4 perturbation in RKO cell line (Tahoe Therapeutics)

Increased expression (100):
- TXNRD1 (thioredoxin reductase 1)
- NUP58 (nucleoporin 58)
- ATP13A3 (ATPase 13A3)
- NFKBIZ (NFKB inhibitor zeta)
- DSCAM (DS cell adhesion molecule)
- UBR5 (ubiquitin protein ligase E3 component n-recognin 5)
- IGF2BP2 (insulin like growth factor 2 mRNA binding protein 2)
- VPS13B (vacuolar protein sorting 13 homolog B)
- OGA (O-GlcNAcase)
- EPB41L2 (erythrocyte membrane protein band 4.1 like 2)
- CAPRIN2 (caprin family member 2)
- TM9SF3 (transmembrane 9 superfamily member 3)
- USP9X (ubiquitin specific peptidase 9 X-linked)
- PSME4 (proteasome activator subunit 4)
- CCNL1 (cyclin L1)
- STK4 (serine/threonine kinase 4)
- ETNK1 (ethanolamine kinase 1)
- GARS1 (glycyl-tRNA synthetase 1)
- NAA35 (N-alpha-acetyltransferase 35, NatC auxiliary subunit)
- VMP1 (vacuole membrane protein 1)
- KMT2C (lysine methyltransferase 2C)
- RPL3 (ribosomal protein L3)
- PPFIBP1 (PPFIB scaffold protein 1)
- RAB8B (RAB8B, member RAS oncogene family)
- WDR26 (WD repeat domain 26)
- ATP11B (ATPase phospholipid transporting 11B (putative))
- PHC3 (polyhomeotic homolog 3)
- MYH9 (myosin heavy chain 9)
- CARD16 (caspase recruitment domain family member 16)
- SPRED2 (sprouty related EVH1 domain containing 2)
- TAOK1 (TAO kinase 1)
- KDM6A (lysine demethylase 6A)
- GLS2 (glutaminase 2)
- GATAD2B (GATA zinc finger domain containing 2B)
- TNFRSF10D (TNF receptor superfamily member 10d)
- KDM2A (lysine demethylase 2A)
- TM4SF19 (transmembrane 4 L six family member 19)
- AP1G1 (adaptor related protein complex 1 subunit gamma 1)
- PPP3CA (protein phosphatase 3 catalytic subunit alpha)
- SNX13 (sorting nexin 13)
- USP34 (ubiquitin specific peptidase 34)
- TPX2 (TPX2 microtubule nucleation factor)
- EGLN1 (egl-9 family hypoxia inducible factor 1)
- SPTAN1 (spectrin alpha, non-erythrocytic 1)
- YME1L1 (YME1 like 1 ATPase)
- EIF4B (eukaryotic translation initiation factor 4B)
- BTAF1 (B-TFIID TATA-box binding protein associated factor 1)
- MIB1 (MIB E3 ubiquitin protein ligase 1)
- CKAP5 (cytoskeleton associated protein 5)
- ETS1 (ETS proto-oncogene 1, transcription factor)
- SPRED1 (sprouty related EVH1 domain containing 1)
- ITGB1 (integrin subunit beta 1)
- ECPAS (Ecm29 proteasome adaptor and scaffold)
- ADAM17 (ADAM metallopeptidase domain 17)
- G2E3 (G2/M-phase specific E3 ubiquitin protein ligase)
- NCKAP1 (NCK associated protein 1)
- WDFY3 (WD repeat and FYVE domain containing 3)
- MCL1 (MCL1 apoptosis regulator, BCL2 family member)
- NEK7 (NIMA related kinase 7)
- FAR1 (fatty acyl-CoA reductase 1)
- ESCO1 (establishment of sister chromatid cohesion N-acetyltransferase 1)
- CSNK2A2 (casein kinase 2 alpha 2)
- ZNF148 (zinc finger protein 148)
- FZD6 (frizzled class receptor 6)
- RB1CC1 (RB1 inducible coiled-coil 1)
- IGF2BP3 (insulin like growth factor 2 mRNA binding protein 3)
- FAM91A1 (family with sequence similarity 91 member A1)
- DHX15 (DEAH-box helicase 15)
- UBXN7 (UBX domain protein 7)
- GSK3B (glycogen synthase kinase 3 beta)
- TPM3 (tropomyosin 3)
- MDM2 (MDM2 proto-oncogene)
- EPS15 (epidermal growth factor receptor pathway substrate 15)
- SFPQ (splicing factor proline and glutamine rich)
- YTHDC1 (YTH N6-methyladenosine RNA binding protein C1)
- APLP2 (amyloid beta precursor like protein 2)
- LNPEP (leucyl and cystinyl aminopeptidase)
- UAP1 (UDP-N-acetylglucosamine pyrophosphorylase 1)
- FOXO3 (forkhead box O3)
- NUP54 (nucleoporin 54)
- BIRC6 (baculoviral IAP repeat containing 6)
- TUT7 (terminal uridylyl transferase 7)
- PCNX1 (pecanex 1)
- CDC42BPA (CDC42 binding protein kinase alpha)
- CTTNBP2NL (CTTNBP2 N-terminal like)
- RNF24 (ring finger protein 24)
- ATAD2B (ATPase family AAA domain containing 2B)
- ZNF654 (zinc finger protein 654)
- SHC1 (SHC adaptor protein 1)
- TRAM1 (translocation associated membrane protein 1)
- RAPGEF2 (Rap guanine nucleotide exchange factor 2)
- CSGALNACT2 (chondroitin sulfate N-acetylgalactosaminyltransferase 2)
- LRRC8C (leucine rich repeat containing 8 VRAC subunit C)
- DNAJB14 (DnaJ heat shock protein family (Hsp40) member B14)
- SERINC3 (serine incorporator 3)
- DCUN1D3 (defective in cullin neddylation 1 domain containing 3)
- NBAS (NBAS subunit of NRZ tethering complex)
- JUN (Jun proto-oncogene, AP-1 transcription factor subunit)
- CDK17 (cyclin dependent kinase 17)
- AFTPH (aftiphilin)

Decreased expression (100):
- MT2A (metallothionein 2A)
- RPS6 (ribosomal protein S6)
- GAPDH (glyceraldehyde-3-phosphate dehydrogenase)
- TPT1 (tumor protein, translationally-controlled 1)
- RPS8 (ribosomal protein S8)
- HSP90AA1 (heat shock protein 90 alpha family class A member 1)
- RPL35A (ribosomal protein L35a)
- ZNF438 (zinc finger protein 438)
- FRMD4A (FERM domain containing 4A)
- SEMA3A (semaphorin 3A)
- PTMA (prothymosin alpha)
- RPL12 (ribosomal protein L12)
- RPL37A (ribosomal protein L37a)
- RPLP1 (ribosomal protein lateral stalk subunit P1)
- NAV3 (neuron navigator 3)
- ARHGAP22 (Rho GTPase activating protein 22)
- FLNB (filamin B)
- FRMD6 (FERM domain containing 6)
- IFI16 (interferon gamma inducible protein 16)
- RPL8 (ribosomal protein L8)
- FTL (ferritin light chain)
- RPL7A (ribosomal protein L7a)
- RPL9 (ribosomal protein L9)
- RPLP2 (ribosomal protein lateral stalk subunit P2)
- HSP90B1 (heat shock protein 90 beta family member 1)
- RPS12 (ribosomal protein S12)
- RPL11 (ribosomal protein L11)
- DLC1 (DLC1 Rho GTPase activating protein)
- TMSB10 (thymosin beta 10)
- ACTG1 (actin gamma 1)
- RPS19 (ribosomal protein S19)
- RPS29 (ribosomal protein S29)
- HSPD1 (heat shock protein family D (Hsp60) member 1)
- RPL7 (ribosomal protein L7)
- NAP1L1 (nucleosome assembly protein 1 like 1)
- RPS24 (ribosomal protein S24)
- PABPC1 (poly(A) binding protein cytoplasmic 1)
- RPL30 (ribosomal protein L30)
- HSPA5 (heat shock protein family A (Hsp70) member 5)
- RPL23 (ribosomal protein L23)
- RPL34 (ribosomal protein L34)
- RPS27A (ribosomal protein S27a)
- ABL2 (ABL proto-oncogene 2, non-receptor tyrosine kinase)
- RPL26 (ribosomal protein L26)
- RPS25 (ribosomal protein S25)
- RPL35 (ribosomal protein L35)
- RPS3 (ribosomal protein S3)
- RPS13 (ribosomal protein S13)
- RPS21 (ribosomal protein S21)
- RPL31 (ribosomal protein L31)
- RPL19 (ribosomal protein L19)
- RPLP0 (ribosomal protein lateral stalk subunit P0)
- BNC2 (basonuclin zinc finger protein 2)
- STC1 (stanniocalcin 1)
- RPS20 (ribosomal protein S20)
- RAD51B (RAD51 paralog B)
- RPL13A (ribosomal protein L13a)
- TM4SF1 (transmembrane 4 L six family member 1)
- HDAC9 (histone deacetylase 9)
- RPL5 (ribosomal protein L5)
- RRBP1 (ribosome binding protein 1)
- NABP1 (nucleic acid binding protein 1)
- ADAMTS6 (ADAM metallopeptidase with thrombospondin type 1 motif 6)
- KPNB1 (karyopherin subunit beta 1)
- MMAB (metabolism of cobalamin associated B)
- ASPH (aspartate beta-hydroxylase)
- RBPJ (recombination signal binding protein for immunoglobulin kappa J region)
- RPS10 (ribosomal protein S10)
- EEF1D (eukaryotic translation elongation factor 1 delta)
- KRR1 (KRR1 small subunit processome component)
- RPS15 (ribosomal protein S15)
- HNRNPA2B1 (heterogeneous nuclear ribonucleoprotein A2/B1)
- ENO1 (enolase 1)
- NAV2 (neuron navigator 2)
- RPS23 (ribosomal protein S23)
- RPL38 (ribosomal protein L38)
- TPM4 (tropomyosin 4)
- LPP (LIM domain containing preferred translocation partner in lipoma)
- RPL32 (ribosomal protein L32)
- SSR3 (signal sequence receptor subunit 3)
- SLC38A2 (solute carrier family 38 member 2)
- RPS17 (ribosomal protein S17)
- RAB7A (RAB7A, member RAS oncogene family)
- RPL10A (ribosomal protein L10a)
- RPL37 (ribosomal protein L37)
- SUPT3H (SPT3 homolog, SAGA and STAGA complex component)
- HMGA1 (high mobility group AT-hook 1)
- HMGA2 (high mobility group AT-hook 2)
- RPL28 (ribosomal protein L28)
- RPS16 (ribosomal protein S16)
- RACK1 (receptor for activated C kinase 1)
- SP100 (SP100 nuclear body protein)
- UQCRB (ubiquinol-cytochrome c reductase binding protein)
- RPS2 (ribosomal protein S2)
- IFI6 (interferon alpha inducible protein 6)
- GNAS (GNAS complex locus)
- RPL36 (ribosomal protein L36)
- EFNB2 (ephrin B2)
- RPS14 (ribosomal protein S14)
- PDIA3 (protein disulfide isomerase family A member 3)
